# NRP2

Organism: Homo sapiens
Source: Enrichr library LINCS L1000 CRISPR KO Consensus Sigs
Set type: genes differentially expressed after knockdown, knockout, mutation or overexpression of the named gene
Resource: https://maayanlab.cloud/sigcom-lincs/#/Download

Up-regulated or higher (242):
ACADVL, ACTN1, AHSP, AKAP11, AKAP9, ALAS2, AMIGO2, ANKRD17, AP3D1, APMAP, APOC3, ARG1, ASNS, ATG4B, ATP2B4, BCAS3, BCHE, BCL2L1, BCR, BPGM, BSG, C1QA, C1QB, C9, CALCOCO1,
CAPRIN2, CAV1, CAV2, CCL5, CD40, CD81, CDA, CDC42EP3, CDR2, CEP135, CEP350, CHAC1, CHI3L1, CKAP4, CLGN, CLU, CNN3, CNPY2, COG7, COL11A1, CP, CRCT1, CRISP3, CRP, CSRP2,
CST6, CTNND1, CUL1, CXCL10, CXCL11, CXCL13, CXCL9, CYP2C8, CYP2E1, CYP3A4, DAPK1, DGKA, DGKZ, DNAJA3, DSE, EHBP1L1, EIF2AK3, ELANE, ELOVL4, EPB42, ESF1, FAM193B, FAM3C, FBXO9, FGA,
FGB, FGG, FIS1, FKBP11, G6PD, GALNT1, GALNT14, GANAB, GC, GLG1, GLOD4, GNA11, GNB2, GPNMB, GTF3C2, GZMA, HBD, HGS, HP, HPGD, HPS4, IDO1, IGLL1, INTS6, ITGA3,
ITGB4, ITSN2, KANK1, KAT2B, KAZN, KLHDC10, KMO, KRT14, KRT15, KRT16, LAMP1, LEF1, LMO4, LONP1, LPIN1, LTBP3, LTF, LYST, MAGEA3, MAGEA6, MAGED1, MAPK1, MAPKBP1, MIA, MICAL2,
MICAL3, MICALL1, MINK1, MINPP1, MIOS, MLF2, MOGS, MORC2, MPHOSPH8, MPPED2, MPRIP, MSMO1, MYBL1, NAGK, NAPA, NBAS, NLRP2, NOTCH2, NPIPA1, NPIPB3, NPTN, NUCB1, NUSAP1, NXN, OFD1,
OPN3, ORC5, OSBPL2, PACSIN2, PAGE4, PAN2, PDGFC, PDHX, PFKM, PI4KA, PIEZO1, PIK3C2A, PIK3CD, PILRB, PKD2, PLBD1, PLK2, PLXNB2, PPDPF, PPOX, PRKCA, PRSS8, PRTN3, PTK2B, PXDN,
PYGB, RABAC1, RBM38, RHOD, RNF111, RNF6, RRAGA, RXRA, S100A8, SBF1, SCEL, SCN3A, SH3BGRL, SH3GLB2, SH3TC1, SIN3B, SIRT3, SLC16A1, SLC25A14, SLC2A1, SLC38A4, SLC39A14, SLC6A8, SLC7A1, SMAD1,
SMAD7, SMARCA2, SMARCA4, SMG7, SOD2, SPRED2, SRD5A1, STC2, STK26, STK32B, SULT2A1, TAF4, TARP, TCF7L1, TENT4A, TFAP2C, TGFB1, TGM2, TLE1, TLE4, TLN1, TMEM259, TMEM45A, TNFAIP2, TNS3,
TPD52L1, TPSB2, TPST2, TRAPPC8, TRIB2, TSC2, TUT7, UBL3, UGT2B4, ULK1, VCAM1, WASF1, WASHC4, WASL, YTHDF1, ZFP36L1, ZNF512B

Down-regulated or lower (248):
VIL1 RGS10 IFI44L C3AR1 PDGFRA NOLC1 THBS4 SLC2A3 LMO2 IFIT1 TMEM176A CHGB TCTN2 GMFG NQO1 CXCL14 F2R ZDHHC11 IFI6 BIN1 MMP3 WFDC1 PADI2 AKAP8 SRPX
PDLIM3 OTULINL ATP1B2 LAMP5 EMP2 DMBT1 THBS1 RAPGEF5 PLAC8 ACTA2 FCGBP CDKN2C PCOLCE ATP1A2 IFITM1 SERPINB1 DHRS9 ACSL5 ATP8A1 DOK5 ITM2A CD83 AKR1C3 IFI44 HOXC6
SATB2 ADGRF5 TGFBR3 OAS2 COL1A2 LRP2 GNA14 FHOD1 CEMIP HEY1 RTN2 SCAMP1 NINJ2 LXN TSPAN8 IFI27 CLDN3 OAS3 PTPRN2 LSM5 CALCRL OAS1 ANK2 BEX1 MARCKSL1
RGS5 PLAT CGA LAMP3 SCG2 LY86 RNASE1 FUT8 OXA1L PLLP SPATS2L SUMO3 ACAT2 CLCA1 PEG3 LASP1 ATP5PD PTGS2 CCNA1 GSTM3 MAL TPPP3 LAMA2 COL3A1 UQCRH
IFIT3 KCNJ2 TFF3 MYBPC1 TM4SF1 LGALS1 NKX2-1 MUC13 CDH11 TFF1 CILP CXCL1 RUVBL1 THBS2 ASCL1 ISG15 CXCL3 DPYSL3 NFASC DDX60 DKK1 GALC OPHN1 KLF6 DAXX
CEACAM5 MAP7 CLEC2B PCSK1 F2RL1 PLA2G2A CXADR CYBA FOXF1 SYNJ2 COLEC12 CH25H MUC2 TXN MFAP4 WIF1 BPIFA1 MAB21L2 GPC3 A2M SLN THBD FST NUDT21 SLC16A6
LYZ IL1R1 MX2 SELENOP LIMCH1 CXCL8 SAMSN1 PTHLH DUOX2 EVI2A APLNR SPRY1 HEG1 APOLD1 HIP1 COX7B CYTIP FGF1 DLK1 PODXL STAT3 OLFM1 CLIC5 TXNDC9 ACKR3
LMCD1 ARMCX2 LRRN3 MLF1 MX1 SALL2 STC1 MYH11 MAP2K6 SPON1 FMO1 KCNK10 NREP RELN RBP1 COX7A1 NOX1 NFU1 UQCRB CASP10 TUBB2A CCN2 MGP TCN1 AGPS
IL6ST TSPAN1 B2M IL17RB ITGA2 GPM6A ATP10B EPCAM BAMBI FAM107A KCNJ15 DACH1 SNAP25 LGALS4 MCF2L BTK BCAS1 HS2ST1 HNMT CLIC1 COL6A3 SWAP70 MXRA5 LPL LYVE1
SERPINB6 SCD5 RAB32 PIK3IP1 GPR183 TPM3 SLC39A8 SDC2 PELI1 CREM GPA33 CLNS1A RCAN2 INSR PSMB3 BHLHE41 HSBP1 ANOS1 PPARG RARRES1 ESRP1 CPE SPINK4
